Organism: Homo sapiens
Source: Harmonizome dataset CMAP Signatures of Differentially Expressed Genes for Small Molecules
Set type: small molecule perturbation
Association: gene-small molecule associations by differential expression of gene following small molecule perturbation
Measurement: gene expression by microarray

Increased expression (100):
MXI1, HK2, ZNF767P, GBE1, CXCR4, MT1F, EGR1, NFIL3, PDK1, SERPINF1, STC1, CCNG2, SUSD6, BHLHE41, EFNA3, VLDLR, ENO2, GPR87, VEGFA, ERO1A, ASTN2, INHBE, COA1, LIF, TRA2A,
GADD45A, ANGPTL4, INKA2, SPRY1, MT1X, FAS, DDIT4, DTNA, IGFBP3, ADM, KDM4B, RNF19B, ALDOC, HMOX1, PGM1, SERPINE1, AMPD3, ANKZF1, SLC7A11, PNRC1, CHAC1, NDRG1, ZNF292, EGFR, CDKN1A,
CYP1A1, PVT1, RGS20, ZNF395, MT1HL1, FADS3, BNIP3L, TMEM45A, SNAPC3, TP53I3, MT1H, TNFAIP3, ANKRA2, DPYSL4, TNFRSF10B, PLAUR, BHLHE40, MR1, INSIG2, ORAI3, SPAG4, P4HA2, BTG2, GYS1, SESN1,
BIK, PMAIP1, SLC2A1, SFXN3, FOSL1, ZNF654, HILPDA, MT2A, BNIP3, NUPR1, MAFF, PFKFB3, SLC52A1, FOS, MDM2, PRR4, DDIT3, F8, SH2B2, LHX6, ATF3, PPFIA4, CEL, SAV1, KDM3A

Decreased expression (100):
A4GALT, AKAP12, ANKRD40, ARHGAP19, ARMC7, ARMCX1, ASPM, AURKB, BAK1, BMP4, BORA, BRINP3, BUB1B, CCNB1, CCNE1, CCNF, CDC20, CDCA3, CDCA8, CEBPA, CENPA, CENPE, CENPF, CEP97, CIT,
CXCL12, DEPDC1, DLEU2, DLGAP5, DNALI1, DNMT3B, DOLK, E2F8, ELOVL4, FAM111A, FRAT1, FZD2, GTSE1, H3C8, H4C3, HMMR, HOXC11, HSPA1A, HSPA2, HTR1E, HYAL2, IRF2BP1, ITPKB, KIF11, KIF14,
KIF18A, KIF18B, KIF20A, KIF23, KIF4A, KIFC1, MKI67, MTERF1, NCAPG, NCAPH, NDC80, NEIL3, NMU, NPY1R, NUSAP1, PIMREG, PLEKHA6, PLK1, POTEKP, PSRC1, PTTG3P, RACGAP1, RBM42, REEP4, RESF1,
RHPN1-AS1, RIBC2, RNF25, SALL2, SEMA4C, SGK1, SLC38A12, SOBP, SPC25, SRGAP2, SUN2, SUOX, TACC3, TOP2A, TPX2, TROAP, TTK, UBE2C, ZC3H3, ZDHHC18, ZNF165, ZNF254, ZNF675, ZNF85, ZSCAN31

Set: 5109870-904
